CPC019 HA1E 6H-BRD-K83816656-10.0
Homo sapiens, Enrichr library LINCS L1000 Chem Pert

Set type: genes differentially expressed after treatment with a drug or compound
Resource: https://clue.io/

Up-regulated or higher (41):
AASS ADARB1 ADCY2 ADD3 ARHGEF3 ASCL1 ATP2A3 BFSP1 BRCA1 CACNB1 CALY CASKIN2 CNNM3 CXCR3 DNAJB5 DPT DSG2 DSP ELK4 FOXG1 FPGS FRMPD1 FRZB GALNT3 GBE1
GM2A GNA15 GNG5 GTPBP4 GYG2 HEBP2 HLF HMG20B KIF17 MNAT1 NR4A2 PDE4DIP PSMC3IP PTGDR2 PTK2B RTN3

Down-regulated or lower (12):
NPR2, PARP2, ITGB5, CDC42, RAB11FIP2, CLN8, TMEM109, GNL3L, SULT1E1, SIKE1, PYY, PEX5
